Organism: Homo sapiens
Source: Enrichr library LINCS L1000 Chem Pert
Set type: genes differentially expressed after treatment with a drug or compound
Resource: https://clue.io/

Up-regulated or higher (38):
ABCA5, ABCA6, ACAA2, ACTL7A, ADAM17, ADAM23, AFF1, AKR1C1, ALDH3B1, AP2B1, ASAP3, ATF4, ATP6V0E1, CARMIL1, CASP10, CCHCR1, CCL18, CCL5, COPZ1, CST6, CTNNA1, DPM3, EHMT1, EP400, EPRS1,
FAM13B, FBLN2, FRMPD1, HSD17B11, IMPDH1, KIT, NRSN2, NRTN, ODAD2, PHKG2, SOX11, TACC2, ZKSCAN5

Down-regulated or lower (9):
- ABCC8 (ATP binding cassette subfamily C member 8)
- ATP2B2 (ATPase plasma membrane Ca2+ transporting 2)
- CAB39 (calcium binding protein 39)
- LMX1B (LIM homeobox transcription factor 1 beta)
- LOC145678
- NABP1 (nucleic acid binding protein 1)
- OXCT1 (3-oxoacid CoA-transferase 1)
- PYY (peptide YY)
- RAB3GAP2 (RAB3 GTPase activating non-catalytic protein subunit 2)

Gene list: CPC019 HT29 6H-BRD-K37043259-10.0
